# LJP008 HT29 24H-iniparib-10

Organism: Homo sapiens
Source: Enrichr library LINCS L1000 Chem Pert
Set type: genes differentially expressed after treatment with a drug or compound
Resource: https://clue.io/

Up-regulated or higher (38):
- PROM1 (prominin 1)
- CXCL5 (C-X-C motif chemokine ligand 5)
- LTF (lactotransferrin)
- AKR1C2 (aldo-keto reductase family 1 member C2)
- TESC (tescalcin)
- SELENBP1 (selenium binding protein 1)
- CHI3L1 (chitinase 3 like 1)
- HCAR3 (hydroxycarboxylic acid receptor 3)
- CNOT4 (CCR4-NOT transcription complex subunit 4)
- PPP1R3C (protein phosphatase 1 regulatory subunit 3C)
- ZNF274 (zinc finger protein 274)
- KRT15 (keratin 15)
- JCHAIN (joining chain of multimeric IgA and IgM)
- UGDH (UDP-glucose 6-dehydrogenase)
- ALOX5 (arachidonate 5-lipoxygenase)
- HHEX (hematopoietically expressed homeobox)
- PRF1 (perforin 1)
- TGFBR3 (transforming growth factor beta receptor 3)
- BHLHE41 (basic helix-loop-helix family member e41)
- OLFM4 (olfactomedin 4)
- NQO1 (NAD(P)H quinone dehydrogenase 1)
- PLAGL1 (PLAG1 like zinc finger 1)
- SQSTM1 (sequestosome 1)
- AKR1C1 (aldo-keto reductase family 1 member C1)
- FKBP11 (FKBP prolyl isomerase 11)
- GPX2 (glutathione peroxidase 2)
- CFD (complement factor D)
- TRIM2 (tripartite motif containing 2)
- IGL (immunoglobulin lambda locus)
- FABP4 (fatty acid binding protein 4)
- SLPI (secretory leukocyte peptidase inhibitor)
- LDLRAP1 (low density lipoprotein receptor adaptor protein 1)
- SYNM (synemin)
- CEBPA (CCAAT enhancer binding protein alpha)
- AKR1C3 (aldo-keto reductase family 1 member C3)
- GCLM (glutamate-cysteine ligase modifier subunit)
- IGKC (immunoglobulin kappa constant)
- PCOLCE2 (procollagen C-endopeptidase enhancer 2)

Down-regulated or lower (36):
- AOC1 (amine oxidase copper containing 1)
- APP (amyloid beta precursor protein)
- ASCL1 (achaete-scute family bHLH transcription factor 1)
- AZIN1 (antizyme inhibitor 1)
- BEX4 (brain expressed X-linked 4)
- CTSB (cathepsin B)
- DCN (decorin)
- EPHA3 (EPH receptor A3)
- GALNT6 (polypeptide N-acetylgalactosaminyltransferase 6)
- GPR137B (G protein-coupled receptor 137B)
- HSPD1 (heat shock protein family D (Hsp60) member 1)
- IL13RA2 (interleukin 13 receptor subunit alpha 2)
- LAPTM4B (lysosomal protein transmembrane 4 beta)
- LGALS2 (galectin 2)
- MARCKSL1 (MARCKS like 1)
- PDLIM1 (PDZ and LIM domain 1)
- PDP1 (pyruvate dehydrogenase phosphatase catalytic subunit 1)
- PXDN (peroxidasin)
- PXMP2 (peroxisomal membrane protein 2)
- RGS2 (regulator of G protein signaling 2)
- RIN2 (Ras and Rab interactor 2)
- SCN3A (sodium voltage-gated channel alpha subunit 3)
- SGK1 (serum/glucocorticoid regulated kinase 1)
- SLC27A2 (solute carrier family 27 member 2)
- SOX4 (SRY-box transcription factor 4)
- SPINK2 (serine peptidase inhibitor Kazal type 2)
- SPRED2 (sprouty related EVH1 domain containing 2)
- SPRY2 (sprouty RTK signaling antagonist 2)
- SRSF6 (serine and arginine rich splicing factor 6)
- TMEM176B (transmembrane protein 176B)
- TNS3 (tensin 3)
- TPBG (trophoblast glycoprotein)
- TRIB2 (tribbles pseudokinase 2)
- VCAN (versican)
- WLS (Wnt ligand secretion mediator)
- WT1 (WT1 transcription factor)
